Set: EDEM2
Species: Homo sapiens
Database: Harmonizome dataset LINCS L1000 CMAP CRISPR Knockout Consensus Signatures
Description: ER degradation enhancer, mannosidase alpha-like 2. In the endoplasmic reticulum (ER), misfolded proteins are retrotranslocated to the cytosol and degraded by the proteasome in a process known as ER-associated degradation (ERAD). EDEM2 belongs to a family of proteins involved in ERAD of glycoproteins (Mast et al., 2005 [PubMed 15537790]).[supplied by OMIM, Mar 2008] (NCBI Entrez Gene Database, 55741)
Link: https://ncbi.nlm.nih.gov/gene/55741
Set type: gene perturbation
Association: gene-gene associations by differential expression of gene A following perturbation of gene B
Measurement: gene expression by L1000 assay

Increased expression (250):
DNAJA3, CHI3L1, TIMM22, CA2, CHAC1, KRT23, MVP, S100A8, ADM, CLTB, KLK5, PPBP, FABP7, PXDN, ZNF91, PI3, BEX3, S100A7, LTF, S100A9, PDZK1IP1, ACTN4, SLC5A6, RTN2, ZIC1,
IL32, KLK10, KLK7, AUTS2, TPM4, IFITM2, GBP1, SLC38A1, CALR, TNFSF4, MMP9, P3H2, LOX, CALML5, TNFRSF12A, GAL, SOX11, BAX, CTSD, HLA-B, HTRA1, TNIP1, ANXA3, STC2, TGFB1,
TNFSF10, FAIM, EIF5A, BBOX1, TRIP6, CALML3, IFITM3, BMP4, ACTN1, S100A12, SOX9, OXTR, BEX4, PITX3, KRT16, CLC, CEMIP, MAP7, CRCT1, FNDC3B, PKM, FAM30A, KRT14, PLAUR, CRABP2,
CLIC3, CD59, MYO6, PPP1R13L, ABLIM1, HOMER3, APOBEC3A, SLC39A14, SERPINB2, RFTN1, IFNAR1, CEACAM8, COL9A2, IER2, RAB11FIP1, ATF3, CAPG, PTPRO, FST, FGFR1, NSG1, YARS1, HLA-C, HACD1, KLK6,
RABAC1, MYH9, DRAM1, BRD4, CBS, TMEM158, PPP1R15A, BMP2, SLPI, ZNF43, PADI2, KLHDC8A, CEBPG, EPS8L2, TMED9, KRT6B, AZGP1, POLR2I, HBD, ARG1, GADD45A, TSPO, EHD2, ITGB2, GATM,
OBSL1, GPR88, KLF6, RASGRP3, MFAP2, SPRR1B, SCGB2A2, TNFAIP6, TMEM45A, PRKACA, DSG1, PRSS8, IFRD1, ASNS, JUNB, BMP7, DDX21, RUNX1, EREG, ZNF395, TYRP1, CDA, AMDHD2, GIPC1, HMOX1,
MCM2, KRT5, LHFPL2, HILPDA, CXCL8, PIEZO1, CYP27B1, BCL2A1, SPINK2, SLC2A5, MMP8, DDX3Y, SGK1, CTNND1, PRG2, CHRNA1, ITGAM, FOXC1, PVR, SH3BGRL3, ARHGAP22, SHB, ADGRE1, LYPD3, SPRR2B,
TFRC, EIF1AY, PLK2, SARS1, LRRC8D, PPP2R3A, PSG5, PLBD1, ANKRD27, PTK2B, RGS20, PIK3CB, AURKB, SHOX2, H1-0, LEPROT, TNNT2, HMOX2, KANK1, WARS1, SLC7A1, PGGHG, PNMA2, CA12, PITX1,
GPR37, DSC1, IFITM1, RHOC, DENND2B, IL1RN, FOLR1, ZNF576, RIC8A, MBL2, TRAF3IP2, RALA, NDFIP1, TLK2, CD164, TUBA4A, TMEM147, HLA-F, SNHG14, C11orf21, GABRP, NIBAN1, AMOTL2, ZNF512B, SNX7,
BCAT1, FOSL1, LCN2, ATP6V0E1, SNCA, ATN1, BPI, VTCN1, MBOAT2, CRABP1, P2RX4, SIRPA, JMJD6, ETHE1, SPINK5, SPATA20, SCGB2A1, DRAP1, DPP4, CRYAB, BCL3, CALB1, NDEL1, OPTN, GNAS

Decreased expression (248):
AGR2, CHRDL1, ADIRF, AKR1C2, TMT1A, SERPINF1, AKR1C1, IGF1, TSPAN7, PLN, AKR1C3, MGP, ADH1B, MYH11, RAMP1, COL15A1, MAOA, FGF13, COL14A1, RARRES2, ALDH1A1, PIR, CCL19, EPCAM, FBLN1,
PLPP1, ALDH1A3, CES1, STEAP1, KANK2, LSM5, CYP1B1, PPP3CA, SERPINA1, C7, AOC3, FRZB, MSMB, CCL21, CFD, MS4A6A, TBX3, CD93, TSPAN13, NID1, CYP4B1, RARRES1, S100P, MFAP4, ALDH1A2,
VWF, ACKR1, SPARCL1, DPYSL2, COL21A1, GPX2, A2M, PBX1, DMBT1, METRN, SERINC5, LPAR6, CETN2, COQ8A, IRS1, TFF1, WFDC2, CPT1A, NAAA, CPE, NR2F2, APOD, CHN1, OSR2, SORBS1,
SLC24A3, MAF, MYO5C, SSBP2, CNN1, MAFB, KRT19, ADGRG2, MAGEA3, ENPP2, ACTA2, RTN1, IGFBP5, SORD, RGS5, DPT, PNMA1, LYZ, IRS2, TMX4, CD302, DIXDC1, NR2F1, HMGB3, FUCA1,
ACAT1, IL33, ITM2A, AGTR1, FOXA1, CHKB, PRPS2, NAT1, CDH1, ASPN, DCN, DES, ANXA5, GPM6B, SRPX, SYT1, TFF3, TMEM106B, SERPINE2, CAV2, ZCCHC24, CFH, TGM2, NPY1R, CCL13,
SPARC, SMC1A, SCNN1A, CTSC, GALC, MAGEB2, TMEM100, OGN, CRISPLD2, LMO2, VCAN, OLFM1, TPSAB1, GNAI1, DNAJB4, TCIM, ABCB6, SLC37A4, TBL1XR1, HEPH, GNA11, TNS1, CTSH, NFIB, NDNF,
PPARG, C4BPA, PTGIS, PRKCB, AKAP7, MUC4, HLA-DMB, ZNF423, HGF, C1S, NTS, SLC39A6, TPPP3, AQP1, LANCL1, SPRED2, GCLC, ARL4A, FHL1, SIDT2, SLC30A1, ID1, HSD17B4, DNAJC12, MAGED1,
RAMP3, STC1, CHN2, TBC1D9, SPON2, NEK2, SVEP1, HLA-DPA1, G0S2, ABCG2, KYNU, VRK1, AKR7A2, ANOS1, SPA17, ST6GAL1, DMAC2L, CST3, RPS6KA2, CCNB1, PALLD, DAAM2, LAMA2, LDB2, WWOX,
DKK1, TOX3, DLG5, PTGES3, PRR4, EDNRA, ARHGAP29, NLGN4X, TOB1, ADH5, IFT74, MAGEA12, TFPI, WFDC1, DKFZP586I1420, FZD6, RFC5, BPIFA1, EIF5, PLCB1, ISLR, SDHD, PDIA4, SETBP1, BMPR1A,
EPS8, LY86, PSMD11, FAM111A, EMCN, TMEM47, PID1, CDKN2C, MXRA5, PSMD4, ATXN1, CPS1, KCTD12, SFRP4, NACC2, RPA3, ZBTB18, RAI2, CEP15, FXYD1, CBR3, TSPAN1, LAMB1
